GENES_CORRELATED_WITH_MTOR_DEPENDENCY
Homo sapiens, MSigDB 2026.2.Hs, computational perturbation signatures

Genes correlated with the sensitivity to CRISPR knockdown of gene MTOR. The procedure to generate this gene set is as follows: we began by generating a CRISPR sensitivity vector using the negative relative cell viability readouts from the DepMap CRISPR screen (release 25Q3, Broad Institute) for gene MTOR. We aligned this dependency data with DepMap global mRNA expression data (CCLE mRNA, release 25Q3), retaining only the 1,106 cell lines present in both datasets. The overlapping samples were randomly partitioned into a Training Set (66%) and a Test Set (34%). Using an information-theoretic association metric, we quantified the association between the CRISPR dependency target and the mRNA expression of every gene in the training set. This process ranked genes based on how closely their expression aligned with the specific gene MTOR CRISPR dependency. Subsequently, we performed a gene set optimization procedure. Using varying numbers of the top-ranked genes we constructed candidate gene signatures. We then computed the association of their ssGSEA-derived enrichment scores against the CRISPR target, and identified the gene set size that maximized the association score in the training data. This procedure defined the final genetic perturbation-based gene set for gene MTOR. Finally, we validated the gene set against the target in the test set to ensure it exceeded a minimum association threshold (0.20).

Members (225):
ADAMTS1, ADAMTS5, ADAMTSL1, ALPK2, AMPD2, ANGPTL2, ANKRD7, ANXA6, APLN, AR, ARL3, ARMC9, ARMCX1, ATP8B2, ATP8B3, AZIN2, B9D2, BNC2, C3AR1, C8orf48, C8orf58, CA12, CALHM5, CALR, CALU,
CAMK1, CCDC7, CCN1, CCN2, CD99L2, CDH6, CDK15, CEP112, CFAP54, CISD1, CITED2, CLDN14, CNIH3, CNPY4, COL10A1, COL11A1, COL18A1, COL1A2, COL3A1, COL5A2, COL6A2, COL8A1, COLEC12, COLGALT1, CPED1,
CRTAP, CTSA, CTTNBP2, CUBN, DAAM2, DDHD2, DIXDC1, DLC1, DOCK1, DPCD, DPYSL3, DYNC2H1, ECI2, EFHC1, EGFLAM, EMP3, ENO4, ENPP1, EPB41L2, ERLIN2, EVC, F2R, FAM107A, FAM114A1, FAM50A,
FAT4, FBN1, FBXO17, FGFR1, FKBP10, FKBP14, FKBP1C, FN1, FRMD4A, FUCA2, GDNF, GET3, GINS4, GJA1, GLIS1, GLMP, GLRB, GNG11, GNS, GPAT4, GPC6, GPR176, GPX8, GXYLT2, HAPLN1,
HCFC1R1, HMCN1, HMGA2, HMOX1, HOXC10, IGFN1, IKBIP, ILK, ITGA5, ITGB1, ITGB3, JOSD2, KCNE1, KCNE4, KCNMA1, KDELR3, KIF3C, KIRREL1, KLF2, LAMB2, LARP6, LGALS1, LHFPL6, LIX1L, LMOD1,
LOX, LOXL2, LRP4, MAGED1, MAGED2, MAP1LC3C, MATN3, MCOLN1, MICOS13, MMP2, MOXD1, MPP4, MSRB3, MTG1, MYADM, MYBL1, MYDGF, MYLK, NEK6, NOTCH2NLA, OLFML2B, OLFML3, OSTM1, P3H1, P3H2,
P3H3, PARVA, PCDH9, PDGFC, PDIA5, PDLIM2, PGM3, PHOSPHO1, PKIG, PLA2G15, PLBD2, PLEKHO1, PLOD1, PLPP5, PMP22, PRDX4, PRR5L, PRRX1, PRSS35, PTMS, QKI, RAB13, RAB32, RABAC1, RHOC,
RRAS, RSU1, RTL8C, SAR1A, SCARA3, SELENOM, SHISA4, SLC17A5, SLC38A6, SLC39A13, SLC39A14, SLIT3, SNX3, SORBS3, SPARC, SRPX, STARD8, STK32B, SUGCT, SYDE1, TCEAL9, TDO2, TEAD2, TGFB2, THY1,
TM2D2, TM4SF18, TMEM109, TMEM263, TMEM47, TNS2, TRAM2, TRDMT1, TRPV4, TSLIG3A, TSPAN4, TXNDC5, UACA, UBTD1, VCL, VIM, VKORC1, WASHC2A, WASHC2C, WDR13, WDR35, WNT5A, YIF1B, ZCCHC24, ZFHX4
